Organism: Mus musculus
Source: Enrichr library SysMyo Muscle Gene Sets
Set type: genes differentially expressed in disease samples or models against controls
Resource: http://sys-myo.rhcloud.com/

Down-regulated or lower (103):
Maged1, Coro1b, Agpat2, Cd3e, Cfd, Kbtbd11, Hcar1, Acp5, Aldh1l1, Ccnd2, Fmo1, Ca5b, A530016L24Rik, Sh3kbp1, Ak3, Gstz1, Arxes2, Actc1, Tnfrsf1a, Aldh1a7, Pnma8a, Pon1, 1700003E16Rik, Bche, Slc16a7,
H2-Q10, Fat1, Mrap, Cyp2f2, Klhl42, Cidea, Tmem98, Retn, Slc25a10, Acly, Litaf, Mettl21e, Gm2a, Col3a1, Col1a2, Fasn, Nlrp4c, Flacc1, Slc1a3, Eci3, Trim56, Cebpa, Psat1, Pygl, Sfxn1,
Lipe, Tkt, Hcar2, Ebp, Pck1, Col6a3, Tcn2, Hsd11b1, Bscl2, Tacc1, Dram1, Sfxn5, Slc1a5, Adipoq, Cox6a1, Tmsb4x, Acaca, Cdo1, Psmb8, Ctdspl, Macroh2a1, Pou2f3, Por, Mogat1, Pde3b,
Hebp1, Adrb3, Slc36a4, Ano10, Pparg, Tmem120b, Dgat2, Slc36a2, Zfp691, Pcx, Slc25a1, Aif1, Ces1f, Slc66a3, Hsd3b7, Neu2, Rcbtb2, Rgs2, Thrsp, Gmpr2, Cyp2e1, Pisd, Chid1, St3gal4, Acat2,
Enpp2, Elovl6, Ppp2r1b

Gene set: MGS1486 Murine skel muscle high fat diet 24wk v 12wk E-TABM-1039
Study: E-TABM-1039
